# Maintaining Iron Lysosomal Acidity GSE141507 1

Organism: Homo sapiens
Source: Enrichr library RNAseq Automatic GEO Signatures Human
Set type: genes differentially expressed between conditions of a GEO RNA-seq study

Up-regulated or higher (250):
ABCB1, ACACA, ADAMTS1, AHNAK, ANK1, ANXA1, ANXA2, ARHGAP17, ARID5A, ARL5B, ARMCX3, ARPP19, ARVCF, ATF3, ATP13A3, ATP6V0A1, B3GNT5, B4GALT5, BACH1, BACH2, BCL10, BCL2, BEX2, BHLHE40, BSDC1,
BTG3, C11orf96, CACNB4, CAMLG, CASP3, CCN1, CCND2, CCPG1, CD151, CD55, CD63, CDK2AP2, CDKN1A, CELSR3, CERS2, CERT1, CLCN3, CLCN7, CLDND1, CLIC1, CLU, CNN3, COMT, CREB5, CREBRF,
CSNK1E, CSRNP1, CXADR, CYP51A1, CYTH1, DCP1A, DENND4A, DENND5A, DHCR24, DHCR7, DIAPH3, DST, DTNA, DUSP1, DUSP16, DUSP3, DUSP5, DUSP8, EEF2, EEIG2, EGR1, EIF2AK3, ELF1, ELOVL5, ELOVL6,
EMP3, ENO2, EPHA2, ERO1A, ETNK1, ETV5, EXT1, FADS1, FAM13B, FAM219A, FAM50A, FAM53C, FASN, FDPS, FHL1, FLCN, FNIP1, FOS, FOSL2, FTL, GADD45A, GADD45B, GAS2L3, GEM, GLA,
GNG12, GOLGA2, GPR50, GRAMD4, GTPBP2, HDAC5, HEG1, HELZ2, HEXB, HK2, HMGCR, HMGCS1, HRK, HSPA13, HSPB8, IER2, IFRD1, IL6R, INSIG1, INSR, IQGAP3, IRF2BP2, IRGQ, ITPRIP, JMJD1C,
JUN, JUND, KHDRBS3, KIF1A, KIF5C, KLF6, KLHL24, LAMA3, LPCAT1, LPIN1, LSS, MACO1, MAFG, MAFK, MAP1B, MAP7, MAPK8IP2, MBNL2, MCAM, MED15, MFGE8, MMGT1, MOXD1, MXD1, MYO1B,
MYO1D, NCR3LG1, NDRG1, NECTIN2, NEDD4L, NEFM, NEMP1, NEU1, NFKB2, NPC1, NR4A1, OCLN, OTUD1, PALLD, PAM, PANK3, PDP1, PDPN, PEA15, PERP, PIGQ, PLAT, PPP1R15A, PRKG1, PRSS23,
PTGS2, PTPN21, PVR, RAB11A, RAB9A, RALA, RALGDS, RAPGEF2, RGL2, RHOB, RHOC, RHOQ, RHOU, RNF145, RNF44, RP5-1187M17.10, SACK1G, SAMD4A, SELENOI, SEMA3C, SERINC1, SGMS2, SLC25A25, SLC2A1, SLC38A1,
SLC38A2, SLC39A10, SLC3A2, SLC7A1, SLC9D1, SLCO5A1, SMN1, SNN, SNX9, SOX4, SPAG9, SPATA2L, SPRED2, SPRY4, SPTLC2, SQSTM1, SREBF2, STX3, SYTL5, TAGLN2, TBC1D9, TCIM, TES, TFPI, TFRC,
THBS2, TIMP1, TIMP3, TM9SF2, TMEM184B, TMEM39A, TMOD1, TNC, TNFRSF12A, TPM4, TRIB1, TRIP6, TTC17, TUBA1A, TUBB2B, UBC, UBL3, UGCG, UPP1, VCL, VIM, ZBTB10, ZBTB21, ZEB2, ZYX

Down-regulated or lower (250):
AASDHPPT, ACADM, ACADSB, ACAT1, ACSL3, ACTG1, ADD3, ADH5, AIMP2, ALDH1A2, ALDH1B1, ALDH5A1, AMOT, AMZ2, ANP32A, ANXA6, ARRDC3, ATP5MC3, BAMBI, BAZ1A, BCCIP, BCR, C1QBP, C8orf33, CACYBP,
CBX2, CCDC85C, CCT6A, CDC14B, CDC20, CDK2AP1, CDKN2C, CDON, CETN2, CHDH, CITED2, CMBL, CNTNAP2, COL14A1, COL2A1, COPG2, COQ3, CSRP2, CYP26A1, DACH1, DBN1, DDIT4, DLD, DLX1, DLX2,
DYNLL1, DYRK2, EARS2, ECI2, EIF4A1, EIF4A3, EIF4G2, EIF5, EPHA4, EPHA7, EPRS1, ERLIN2, ESD, FARSB, FAT4, FBN2, FGFR3, FOXF2, FPGT, FRMD6, FTSJ3, FUOM, FUS, FZD8, GCLM,
GEMIN5, GLUL, GOLIM4, GPATCH4, GPX1, GPX3, GTF2H5, GTF3C6, GUCY1A1, HDDC2, HEY1, HGH1, HIGD1A, HLX, HMGB1, HMGB3, HMGN2, HMGN3, HMGN5, HMMR, HMOX1, HNRNPDL, HNRNPU, HOXA10, HOXA13,
HOXA5, HOXA9, HOXD13, HSP90AB1, HSPA1B, HSPA4, HSPA8, HSPA9, HSPD1, HSPE1, HTATSF1, ID1, ID2, ID3, ID4, IDH1, IFIT1, IGFBP5, IRS4, ISYNA1, KCTD12, KCTD15, KPNB1, LAP3, LARS2,
LGALS3BP, LPAR3, LRATD2, LRP2, LRRC20, MAF, MAGED1, MAP1A, MAP2K6, MARCKS, MBOAT2, MDK, MEIS2, METTL5, MID2, MRI1, MRPL20, MRPL3, MRPL30, MT1X, MT2A, MTARC1, NAA15, NAP1L3, NBN,
NEXN, NFYA, NLN, NOG, NOL11, NOP56, NPM1, NR2F1, NR3C1, NRXN3, NUCKS1, NUCLEOLIN, OAF, ODC1, PAG1, PAGR1, PCDH7, PCTP, PDCD5, PDHA1, PDHB, PHGDH, PIK3R3, PIR, PNPO,
POLE3, POLR3B, POU3F2, PRKAR2B, PRTG, PSAT1, PSMA4, PSMC6, PTMA, PYCR3, RAN, RASL10B, RBBP7, RBM12, RFK, RIN2, ROBO1, RP1-130H16.18, RP6-24A23.6, RUNX1T1, SAMD1, SAMD11, SELENOH, SELENOT, SELENOW,
SEPTIN11, SERPINH1, SESN1, SESN3, SET, SHB, SIX1, SLC16A9, SLC2A4RG, SLC30A1, SMAD6, SMAD7, SMAD9, SMN2, SNUPN, SOX12, SPDYE10, SPEN, SRSF7, SSBP3, SULF2, SUMO3, SUSD5, TARBP1, TBC1D4,
TCP1, THNSL1, TLE4, TOMM34, TPD52, TPM1, TSC22D3, TSHZ1, TTC12, TTC4, UBTF, UCP2, UNC5B, UNC5C, VCAN, VDAC3, WDR3, WDR75, WNT5A, XRCC5, ZBTB18, ZDHHC22, ZIC2, ZMAT2, ZNF503

Study: GSE141507
